# BRD-A60245366_AS-601245_HS578T_3_h_1.11_um

Organism: Homo sapiens
Source: Harmonizome dataset LINCS L1000 CMAP Signatures of Differentially Expressed Genes for Small Molecules
Set type: small molecule perturbation
Association: gene-small molecule associations by differential expression of gene following small molecule perturbation
Measurement: gene expression by L1000 assay

Increased expression (42):
SLC1A3, ARPP19, TFPI2, FASTKD5, TPD52L1, S100A8, CD163, ATP8A1, RHOQ, TWF1, TSC22D1, GRB14, SLC11A2, PRKAR2B, BCL2A1, SNX11, KLK11, SOD2, TNC, PDZK1, CA12, PLOD2, SPINK2, GPER1, CXCL14,
ENO2, PCP4, 1060P11.3, TMEM158, TMEM176B, SULT1C2, IGF2BP3, MCOLN1, GC, EML3, GLUL, PDZK1IP1, PREPL, PLCB1, CHI3L1, BECN1, MINDY1

Decreased expression (57):
- ADD3 (adducin 3)
- AKR1C1 (aldo-keto reductase family 1 member C1)
- AKR1C2 (aldo-keto reductase family 1 member C2)
- AKR1C3 (aldo-keto reductase family 1 member C3)
- ATM (ATM serine/threonine kinase)
- AUTS2 (activator of transcription and developmental regulator AUTS2)
- BGN (biglycan)
- C6orf62 (chromosome 6 open reading frame 62)
- CADM1 (cell adhesion molecule 1)
- CBR3 (carbonyl reductase 3)
- CCND2 (cyclin D2)
- CCNF (cyclin F)
- CD24 (CD24 molecule)
- CEACAM6 (CEA cell adhesion molecule 6)
- CEBPA (CCAAT enhancer binding protein alpha)
- CH25H (cholesterol 25-hydroxylase)
- CHD7 (chromodomain helicase DNA binding protein 7)
- CYP4B1 (cytochrome P450 family 4 subfamily B member 1)
- DHRS2 (dehydrogenase/reductase 2)
- ECM1 (extracellular matrix protein 1)
- EFHD1 (EF-hand domain family member D1)
- ERBB2 (erb-b2 receptor tyrosine kinase 2)
- FZD7 (frizzled class receptor 7)
- GPX2 (glutathione peroxidase 2)
- HEPH (hephaestin)
- HNRNPH1 (heterogeneous nuclear ribonucleoprotein H1)
- ID1 (inhibitor of DNA binding 1)
- ID2 (inhibitor of DNA binding 2)
- ID3 (inhibitor of DNA binding 3)
- ID4 (inhibitor of DNA binding 4)
- IFITM1 (interferon induced transmembrane protein 1)
- INHBA (inhibin subunit beta A)
- IRS2 (insulin receptor substrate 2)
- JADE2 (jade family PHD finger 2)
- JARID2 (jumonji and AT-rich interaction domain containing 2)
- KDM3A (lysine demethylase 3A)
- KRT18 (keratin 18)
- KRT8 (keratin 8)
- LPAR6 (lysophosphatidic acid receptor 6)
- MMP11 (matrix metallopeptidase 11)
- MYH10 (myosin heavy chain 10)
- NEBL (nebulette)
- NEDD9 (neural precursor cell expressed, developmentally down-regulated 9)
- PDE4D (phosphodiesterase 4D)
- PHF20 (PHD finger protein 20)
- PLAC8 (placenta associated 8)
- PTPRO (protein tyrosine phosphatase receptor type O)
- RIN2 (Ras and Rab interactor 2)
- RNF167 (ring finger protein 167)
- SULF1 (sulfatase 1)
- TACC2 (transforming acidic coiled-coil containing protein 2)
- TGIF1 (TGFB induced factor homeobox 1)
- VCAN (versican)
- XBP1 (X-box binding protein 1)
- ZC3H4 (zinc finger CCCH-type containing 4)
- ZFP36L1 (ZFP36 like 1 zinc finger CCCH-type)
- ZNF652 (zinc finger protein 652)
